# Lersivirine

Organism: Homo sapiens
Source: Enrichr library LINCS L1000 Chem Pert Consensus Sigs
Set type: genes differentially expressed after treatment with a drug or compound
Resource: https://maayanlab.cloud/sigcom-lincs/#/Download

Up-regulated or higher (248):
ACAA2, ACOT9, ACTA1, ACTB, ADAMTS5, ADCY9, ADGRA2, ADGRG2, ADIRF, AKAP12, AMIGO2, ANK2, APEX1, ARMCX1, ARNT2, ASPN, ASS1, BHMT2, BMP4, BRIX1, C1QA, C1QB, C2CD5, CA2, CALD1,
CALHM2, CAVIN3, CCL4, CCL8, CCNE1, CD22, CD36, CD79B, CDC20, CDH11, CFD, CHAC1, CHN1, CILP, CLDND1, CLEC3B, CNPY3, COL14A1, COL3A1, COL5A2, COL6A1, COMP, COX7A1, CPOX, CRABP2,
CRCT1, CXCL12, CXCL14, CYB5A, CYP26B1, DAAM2, DCN, DDR2, DDX39A, DDX47, DKK1, DNAJA3, DPYD, DSE, DSG3, DUSP11, DUSP6, EFHD1, EGLN3, ENPP2, EPHX3, EREG, ESR1, ETNK1, EXT1,
FASTKD3, FAT4, FBLN1, FBLN2, FBN2, FCHO1, FEN1, FGFR1, FGL2, FHL1, FIS1, FKBP14, FLT3, FOXF1, FRZB, FSTL1, FUT1, FZD2, GAB2, GAL, GALNT6, GCH1, GJA1, GLS, GLT8D2,
GNA15, GNLY, GPR37, GRK5, HGF, HILPDA, HLA-DPA1, HLA-DQB1, HLA-DRA, HMOX2, HOXB2, HSPA2, HYOU1, IFITM3, IGF1, IL11RA, IL18, JMJD6, JPT1, KAZN, KCTD12, KLK13, KLK6, KRT14, KRT16,
KRT23, LGALS1, LGALS3BP, LPAR1, LPAR2, LRRC17, LY6E, MAB21L1, MCM6, MFAP4, MFAP5, MMP2, MPPED2, MRPL19, MRPS2, MSX1, MTRR, MYBPC1, MYLK, NAT1, NES, NETO2, NFKB2, NID1, NIT1,
NKG7, NMU, NPTX2, NR2F6, NUP85, OGN, OLFML3, OMD, ORC6, OXA1L, PAFAH1B1, PCNA, PCOLCE, PCSK6, PDGFD, PDGFRA, PDGFRL, PEG10, PITX1, PLAAT3, PLEKHA5, PLIN2, PMM2, POLG2, PPP1R3C,
PRPF4, PRSS3, PTGER3, PTGIS, PTN, PTS, RAB8A, RABGGTB, RAD51AP1, RAP1GAP2, RARRES2, RASSF2, RCAN2, RECK, RGS16, RGS5, RHCG, RPL10, RTN2, RUNX1T1, S100A4, SCGB1D2, SDC1, SERPINB9, SFRP1,
SGCE, SH2B2, SHB, SHOX2, SKP2, SLC27A6, SLC2A5, SLC31A2, SLC38A1, SLCO4A1, SLIT2, SLURP1, SNRPB, SNX7, SPARCL1, SPON1, SPRR1A, SPRR2B, SRD5A1, SSPN, ST6GALNAC5, STC2, STK39, SUB1, SUPV3L1,
SYNM, TAGLN, TCF7L2, TENT4A, THBS2, TIMP1, TK1, TMEM14A, TMEM176B, TPBG, TPM2, TTN, TUBA3D, TWIST1, TXNDC9, TYROBP, UPP1, VCAM1, VPS72, WASF1, ZBED2, ZDHHC13, ZFHX4

Down-regulated or lower (248):
REPS2 MAP3K5 NOTCH1 CXCL1 LY75 BCL11B HEXB JUN MMP12 APOLD1 TESC SVIL MSMB STEAP1 SAT1 TSPAN13 APOL1 NUDT4 ARHGAP15 EPCAM RNF144A CD59 GPX2 PPP3CA TRIM68
ATP2B4 QPCT SPP1 HIVEP2 CLDN1 KCNJ15 CXCL5 CXCL8 PIK3CB ZBTB16 MICAL2 MAFF NDRG1 LYN NUDT9 SATB2 FAM162A RNF128 AHI1 LTF MMP9 TRAF3IP2 GDF15 TM4SF1 TSPAN1
GGT1 APOD FOSB FXYD3 TBC1D4 TSC22D1 SELP TAL1 ATP1B3 PDGFC AK4 POFUT2 AGR2 DDIT4 IL7R MCTP1 ITGA5 LMO3 ARHGEF12 SLC4A4 AKAP7 SORD DMD VWA5A CES1
KDM3A NUSAP1 BTG2 GADD45A CDH3 RUBCNL CDH1 NKX3-1 SORBS1 PF4 BCAS3 ITGA3 PTGS2 HACD1 ZBTB38 HBZ PLOD2 CEACAM6 MMP8 ALCAM COBL INHBA NT5E NOX1 AMACR
KCNJ16 GRIA1 CCL20 ABCG1 PTPRK GPNMB STAT3 PDZK1IP1 TNFAIP3 ACSL3 RC3H2 PODXL PCDH9 RARRES1 DSP MT1M NEBL CXCL2 PRKCQ TMEM158 MSL1 PNKP ITGB3 SIK1 KIAA0513
ATP1A1 LCN2 CTSB YME1L1 JAG1 RHOB NYNRIN STAP2 FGFR4 EFCAB14 NKX2-1 MYO1B ANXA3 CLDN8 CYP1B1 NBR1 MAP1LC3B HERC6 TACSTD2 SCD IRS2 RGS1 CSGALNACT1 PMEL MAP2K5
MSRB2 MAOA SLC7A11 ALDH5A1 P4HA1 SORBS2 E2F2 CXADR TIMP4 CMPK1 DAPK1 LEF1 DDB2 ARHGEF6 PDE8B HERPUD1 TENT5A CYP4B1 ODC1 IGFBP3 FABP1 TUBB2A SLC26A2 CLCN3 DNAJC6
SELL RELB CXCL3 DEFA4 NEDD9 CHI3L2 FOLR1 CFAP298 PGAP3 TMPRSS2 NAMPT ATF3 SOD1 CHL1 CDKN1A HSPB1 NRCAM PTP4A1 SGK1 GALNT12 CRISP3 KYNU SERPINA3 TNFSF10 SCYL2
PRG2 GSTZ1 STC1 LAMP3 IPCEF1 ITGAV ABCC4 ALDH6A1 APOM TFPI MMP1 ARHGAP6 PDK1 SLC6A14 TRPM4 CTSD IL2RG FN1 TSPAN8 KRCC1 RBMS1 RHOC FAM171A1 STOM KCNQ1
MAST4 FAM107A CHST2 S100A10 TPD52L1 EPHA4 WWOX PDZD8 OGA SLC1A1 ITM2A S100P PRKCB EFNB2 TNFRSF12A CRYM SRPX SNAP25 RPS27L ADAM10 SLC44A4 AHSG BTG1
